Organism: Homo sapiens
Source: Enrichr library LINCS L1000 Chem Pert
Set type: genes differentially expressed after treatment with a drug or compound
Resource: https://clue.io/

Up-regulated or higher (77):
- POLB (DNA polymerase beta)
- NPDC1 (neural proliferation, differentiation and control 1)
- TJAP1 (tight junction associated protein 1)
- CLTB (clathrin light chain B)
- ALG12 (ALG12 alpha-1,6-mannosyltransferase)
- PPFIBP2 (PPFIB scaffold protein 2)
- ARID4B (AT-rich interaction domain 4B)
- PTMA (prothymosin alpha)
- SLC27A3 (solute carrier family 27 member 3)
- TM4SF1 (transmembrane 4 L six family member 1)
- PTGES (prostaglandin E synthase)
- PIGF (phosphatidylinositol glycan anchor biosynthesis class F)
- XRCC4 (X-ray repair cross complementing 4)
- NFKBIB (NFKB inhibitor beta)
- ENTREP3 (endosomal transmembrane epsin interactor 3)
- CACNB2 (calcium voltage-gated channel auxiliary subunit beta 2)
- RABEPK (Rab9 effector protein with kelch motifs)
- GATA1 (GATA binding protein 1)
- PATJ (PATJ crumbs cell polarity complex component)
- EDEM1 (ER degradation enhancing alpha-mannosidase like protein 1)
- XK (X-linked Kx blood group antigen, Kell and VPS13A binding protein)
- ASAP2 (ArfGAP with SH3 domain, ankyrin repeat and PH domain 2)
- FASTKD5 (FASTK mitochondrial RNA regulator 5)
- PARD3 (par-3 family cell polarity regulator)
- REEP4 (receptor accessory protein 4)
- NPM1 (nucleophosmin 1)
- ITGA4 (integrin subunit alpha 4)
- ZNF83 (zinc finger protein 83)
- NR3C1 (nuclear receptor subfamily 3 group C member 1)
- CEP104 (centrosomal protein 104)
- IGF1R (insulin like growth factor 1 receptor)
- IL22RA1 (interleukin 22 receptor subunit alpha 1)
- EXT1 (exostosin glycosyltransferase 1)
- ATF1 (activating transcription factor 1)
- SIGLEC8 (sialic acid binding Ig like lectin 8)
- HTR5A (5-hydroxytryptamine receptor 5A)
- OGFRL1 (opioid growth factor receptor like 1)
- CMAS (cytidine monophosphate N-acetylneuraminic acid synthetase)
- NSDHL (NAD(P) dependent 3-beta-hydroxysteroid dehydrogenase NSDHL)
- LDLRAP1 (low density lipoprotein receptor adaptor protein 1)
- HSPA1L (heat shock protein family A (Hsp70) member 1 like)
- COLQ (collagen like tail subunit of asymmetric acetylcholinesterase)
- NR4A2 (nuclear receptor subfamily 4 group A member 2)
- HUS1 (HUS1 checkpoint clamp component)
- ITPR1 (inositol 1,4,5-trisphosphate receptor type 1)
- NPM3 (nucleophosmin/nucleoplasmin 3)
- DTNA (dystrobrevin alpha)
- HUNK (hormonally up-regulated Neu-associated kinase)
- ZNF10 (zinc finger protein 10)
- NRP1 (neuropilin 1)
- INF2 (inverted formin 2)
- GRIK1 (glutamate ionotropic receptor kainate type subunit 1)
- PSMD10 (proteasome 26S subunit, non-ATPase 10)
- ZNF821 (zinc finger protein 821)
- BNIP3 (BCL2 interacting protein 3)
- AFF1 (ALF transcription elongation factor 1)
- BEX4 (brain expressed X-linked 4)
- RRAGA (Ras related GTP binding A)
- TOX4 (TOX high mobility group box family member 4)
- KDM3A (lysine demethylase 3A)
- ARHGAP28 (Rho GTPase activating protein 28)
- NPEPL1 (aminopeptidase like 1)
- NPHP4 (nephrocystin 4)
- DHDDS (dehydrodolichyl diphosphate synthase subunit)
- DEFB1 (defensin beta 1)
- SULT1E1 (sulfotransferase family 1E member 1)
- PPIA (peptidylprolyl isomerase A)
- KERA (keratocan)
- PSG3 (pregnancy specific beta-1-glycoprotein 3)
- IL27RA (interleukin 27 receptor subunit alpha)
- HAVCR1 (hepatitis A virus cellular receptor 1)
- KIF5C (kinesin family member 5C)
- ITCH (itchy E3 ubiquitin protein ligase)
- GAPDH (glyceraldehyde-3-phosphate dehydrogenase)
- CLIP1 (CAP-Gly domain containing linker protein 1)
- FOXM1 (forkhead box M1)
- TFCP2 (transcription factor CP2)

Down-regulated or lower (66):
ABHD2 ADM AMZ2 ANKRD12 AQP1 ARIH2 ARRB2 ATP5MJ ATP6V0E2 ATXN7L1 B3GALT1 B3GALT2 BABAM2 BAG4 BAHD1 BEND5 BTC CAPRIN1 CAPRIN2 CAPZB CASKIN2 CCDC33 CD1B CD81 CD84
CHI3L1 CLIP1 CLN3 COL11A1 COPZ1 CTTN CYP17A1 DEPDC5 DHRS12 DHRS2 ELF5 EP300 EPHA7 EPS8 ERAP1 ESS2 GATA3 GNA15 GNPDA1 GP2 GPATCH8 GRWD1 GTF2E2 GYG2 HADHB
HAGH HCG4 HLA-DMA HNRNPL IKBKE IL6ST INPP1 LOXL1 PRKAR1B PUM2 RETREG2 SCRN1 TERF2IP ZNF783 ZNF79 ZNHIT2

Gene list: CPC012 A549 6H-stock3s-04022-10.0
